# MGS492 Human male protein intake 0pt5g per kg vast lat age63to79y v age21to43y GSE9419

Organism: Homo sapiens
Source: Enrichr library SysMyo Muscle Gene Sets
Set type: genes differentially expressed in disease samples or models against controls
Resource: http://sys-myo.rhcloud.com/

Down-regulated or lower (22):
- RNF168 (ring finger protein 168)
- TRIM62 (tripartite motif containing 62)
- HEXIM2 (HEXIM P-TEFb complex subunit 2)
- MYLK4 (myosin light chain kinase family member 4)
- FOLR1 (folate receptor alpha)
- CPNE8-AS1 (CPNE8 antisense RNA 1)
- DAAM2 (dishevelled associated activator of morphogenesis 2)
- FAM171A1 (family with sequence similarity 171 member A1)
- CTNNBIP1 (catenin beta interacting protein 1)
- SCN4B (sodium voltage-gated channel beta subunit 4)
- LYG1 (lysozyme g1)
- TOR4A (torsin family 4 member A)
- RP11-272D12.1
- PDP1 (pyruvate dehydrogenase phosphatase catalytic subunit 1)
- PIP4P2 (phosphatidylinositol-4,5-bisphosphate 4-phosphatase 2)
- IL1R2 (interleukin 1 receptor type 2)
- CCDC69 (coiled-coil domain containing 69)
- TUT1 (terminal uridylyl transferase 1, U6 snRNA-specific)
- RELT (RELT TNF receptor)
- TMEM266 (transmembrane protein 266)
- IRX3 (iroquois homeobox 3)
- CDC45 (cell division cycle 45)

Study: GSE9419
